Gene set: Mesoderm-Derived Pdgfra Emergence Aorta GSE114464 2
Species: Mus musculus
Database: Enrichr library RNAseq Automatic GEO Signatures Mouse
Study: GSE114464
Set type: genes differentially expressed between conditions of a GEO RNA-seq study

Up-regulated or higher (250):
Abhd11, Agpat5, Ahsa1, AI413582, Ak6, Akr1b1, Aldoa, Alox5, Alox5ap, Anapc15, Apoc1, Apoe, Arhgdib, Arid3a, Arpc1b, Arpc2, Arpc4, Arpc5, Asns, Atf3, Atp6v0b, Atp6v0c, Atp6v0d1, Atp6v0e, Atp6v1e1,
Atp6v1f, Atp6v1g1, BC100530, Bcl11a, Bin2, Bloc1s2, Blvra, Bnip3, Bri3bp, Btk, C1qbp, Ca2, Cadm1, Capg, Ccl3, Ccl4, Cd52, Cd79b, Cdca3, Cebpzos, Cela1, Celf2, Cenpv, Cep85, Chmp4b,
Ciao2a, Cited2, Clec7a, Clta, Cmtm7, Commd2, Commd8, Coro1a, Cotl1, Crabp2, Creg1, Csf3r, Cst3, Cstb, Ctsl, Cx3cr1, Cyba, Cyct, Cyp4f18, Dapp1, Dhrs1, Dmrt1, Dnajb14, Dnph1, Dock2,
Dok3, Dynlt1a, Dynlt1b, Ear1, Ear6, Eif5a, Emb, Eno1, Epx, Erp29, Etfa, Etfb, Evi2b, Fcer1g, Fcgr3, Fermt3, Frrs1, Fth1, Ftl1, Gabarap, Gapdh, Gata1, Glipr1, Gmfg, Gpr84,
Gpsm3, Gpx1, Gsta4, Gxylt2, H2az1, H3f3a, Hacd4, Hat1, Hexa, Hexb, Hint1, Hk2, Hmbs, Hmga1, Hmgcl, Hp, Hpgd, Hpn, Hprt1, Hsd17b12, Hspd1, Hspe1, I830077J02Rik, Ier2, Ier3,
Khk, Lamtor1, Lamtor4, Ldha, Lgals1, Limd2, Lipa, Lpl, Lst1, Ltb4r1, Lyl1, Mapkapk3, Mcrip2, Mdk, Me2, Mrpl16, Mrpl30, Mrpl36, Msrb1, mt-Nd3, mt-Nd6, Mt1, Nagpa, Ncf1, Ncf2,
Ncf4, Nme4, Nmral1, Nolc1, Npc2, Npm1, Npm3, Ear2, Nucleolin, Oaz1, Ogfrl1, Pa2g4, Paox, Pbdc1, Pf4, Pgam1, Pgd, Pgk1, Plek, Plekhj1, Pnpo, Pou2f2, Prdx1, Prdx5, Prg2,
Prr13, Psma1, Psmb10, Psme1, Ptgs1, Ptpn18, Ptprd, Pycard, Qng1, Rab5if, Rap1b, Rbfa, Rbm38, Rgs1, Rgs10, Rhox9, Rilpl2, Rnaseh2b, Rnaset2a, Rnf149, Rogdi, RP24-560O24.2, Rsl1d1, S100a8, S100a9,
Sap30, Sat1, Sdf2l1, Sec11c, Skap2, Slc14a1, Slc16a3, Slc25a1, Slc3a2, Slc46a3, Smim3, Snrnp25, Snx5, Snx6, Spcs1, Spi1, Srgn, Stfa1, Stxbp2, Susd3, Syce2, Taf6l, Taldo1, Tfec, Tkt,
Tmem192, Tmem37, Tmsb4x, Tnf, Tomm5, Tpi1, Treml2, Trex1, Trmt112-ps2, Tuba1c, Tuba4a, Twf2, Tyrobp, Ube2f, Ufsp2, Umps, Unc119, Urod, Use1, Vamp8, Vill, Vma22, Vrk1, Wdr12, Zfp992

Down-regulated or lower (250):
2900026A02Rik, Ablim1, Ace, Adamts10, Adcy6, Adgra2, Adgrl2, Agrn, Ahr, Ajuba, Akt3, Aldh3b2, Als2cl, Amotl2, Apbb2, Apcdd1, Apln, Aplp2, App, Aqp1, Arhgap23, Arhgap31, Arhgap40, Arhgap44, Arhgef10,
Arhgef12, Arhgef5, Asah2, Asap2, Atp11a, Atp2b4, Atp8b2, B3gnt3, Bahcc1, Bcam, Bcl11b, Bgn, Btbd3, Btnl9, Calu, Camk4, Camsap2, Card10, Caskin2, Cav1, Cav2, Cavin1, Cavin2, Ccn2, Ccnl2,
Cd200, Cdc42bpb, Cdh5, Chst1, Chst15, Chst7, Cnot12, Col15a1, Col4a5, Col4a6, Col5a2, Creb3l2, Crim1, Csf1, Csgalnact1, Ctnnd1, Cttnbp2, Cyp26b1, Dag1, Dchs1, Ddah1, Dll1, Ehd2, Emp1, Entpd1,
Ephb4, Erf, Etl4, Fabp4, Fam13c, Fam171a1, Fam43a, Fgfr3, Fkbp10, Fkbp9, Flnb, Flrt2, Fn1, Fzd6, Gabbr1, Gabrp, Garre1, Gask1b, Gnas, Gpc4, Gprc5b, Grb10, Hba-a2, Hbb-bs, Hbb-bt,
Herc2, Hif3a, Hoxd8, Hspg2, Htra1, Igf2r, Impdh1, Iqsec1, Itga2, Itgb1, Itpkb, Itpr3, Jag1, Jag2, Jam2, Jcad, Kbtbd11, Kcna5, Kctd17, Kif1c, Kif26a, Kifc3, Kirrel1, Krt5, Krt8,
Lama5, Lamb2, Lamc1, Lats2, Lhx6, Lims2, Llgl1, Loxl2, Lrrc58, Ltbp4, Macf1, Magea9, Mbnl3, Mcf2l, Megf6, Mgll, Micall1, Mid1, Mid1-ps1, Mmp15, Mras, Msln, Msn, Msrb3, Mtss2,
Myadm, Myo1c, Nck2, Ndrg1, Nhsl1, Niban2, Nid2, Nnt, Notch1, Nr2f2, Nxpe4, Nynrin, Obsl1, Olfml2a, Or51e2, Osbpl5, P4ha2, Pakap, Parva, Pcdh1, Pcnx3, Pde2a, Peak1, Phactr2, Phldb2,
Piezo1, Piezo2, Pitpnm2, Plekhg1, Plekhg2, Plekhg5, Plpp3, Pls3, Plxna2, Pnpla6, Ppl, Ppm1f, Prnd, Prnp, Prrc2b, Prrg3, Prss23, Psca, Ptpn14, Ptprf, Pxdn, Tns1, Rapgef5, Ripor1, Rnf144a,
Rusc2, Schip1, Sema4c, Sema6b, Septin4, Serinc5, Serpine1, Sh3tc2, Shank3, Slc16a2, Slco2a1, Smad1, Smg7, Smurf1, Sorbs2, Sox13, Spag9, Sparcl1, Stard13, Sun1, Synpo, Syt8, Tac2, Tacstd2, Taok2,
Tead1, Thbd, Tinagl1, Tll1, Tlnrd1, Tm4sf1, Tmem201, Tmem44, Tnk2, Tns2, Trim16, Trp53i11, Trpc5os, Tspan7, Upk3bl, Vash1, Vat1, Vsig10, Wnt10a, Wscd1, Yes1, Ypel2, Zcchc14, Zfp521, Zfta
